# CATG00000095991.1-ASO_C0012015_AD_05-DEGs

Organism: Homo sapiens
Source: Enrichr library FANTOM6 lncRNA KD DEGs
Set type: genes differentially expressed after knockdown, knockout, mutation or overexpression of the named gene
Resource: https://fantom.gsc.riken.jp/6/

Up-regulated or higher (57):
GMPR OAS3 NRROS LRRC20 ACAT2 RRAGC TYRO3 SLC25A6 TMEM97 MICA FRMD5 DPM2 ANKRD9 TXNDC5 VDAC1 DUSP3 SNN FST PIP4P1 SCIN PERP ADORA2B LIMK1 RAB27B OAF
PPARG OAS2 MAPKAPK3 PRXL2A HSD3B7 HEXB CDCA7L CHST2 PTP4A1 MAP6D1 DHCR7 NAXE SURF1 P2RX4 PLIN2 NRIP3 UXS1 TUBB3 ATP6V0B RPP25 TPRG1L RPS3A ABHD5 HPCAL1 INSIG1
THEMIS2 VPS4A CALM3 ARL4C HASPIN DHRS7 PLPP2

Down-regulated or lower (176):
AADAT, ACSS3, ADAM33, ADAMTS6, ADM2, AHSA2P, ALDH1A1, ALPK2, ANKAR, ANKRD42-DT, AOPEP, APBB3, APOLD1, ATXN1, BMS1P4, BTBD19, C1RL-AS1, CBLB, CBLN3, CCDC142, CCN1, CCN2, CCT6A3P, CDHR3, CDK6,
CEP85L, CFAP69, CHD1-DT, CLDN22, CLEC2D, CLEC3B, CLHC1, CLSTN3, COL11A1, COL5A2, COMP, CORIN, CPM, CPZ, CROCCP2, CSAD, CSRNP3, DAPK2, DCLK2, DHRS3, DPF3, DPT, DZIP1L, ELFN1, ELN,
EOLA2-DT, ETAA1, FAM193B, FOXO1, FRY, FSIP2-AS2, FTX, GABBR1, GABRE, GFRA1, GLS, GMDS-DT, GOLGA8A, GOLGA8B, HECW1, IL32, JAK2, JAK3, KANSL1, KANTR, KDM6A, LAMA2, LENG8, LENG8-AS1, LIN7A,
LINC-PINT, LINC00472, LINC00680, LINC01265, LINC03009, LMOD1, LRRC37A3, MALAT1, MAP3K14, MAPK8IP3, MASP1, MATCAP1, MBL1P, MBTD1, METAP1D, MFAP5, MICU3, MIR22HG, MIR3677HG, MIR99AHG, MLLT10, MRC2, MTND5P11, MUC20, NAPB,
NCKAP5, NFXL1, NKTR, NR2C2, NR2F2-AS1, NREP, OLR1, P3H2, PABPC1L, PCGF3-AS1, PDCD7, PDE5A, PDXDC2P, PDXDC2P-NPIPB14P, PIF1, PILRB, PKD1, PLA2G6, PLA2R1, PLEKHA6, POSTN, PRDX6-AS1, PRICKLE2, PRKN, PRRT2,
PTBP2, RARA-AS1, RBMS3, RGL3, RNU2-11P, RPL23P2, RSRP1, SAMD11, SBF2-AS1, SEPTIN7P2, SERPINB2, SIDT2, SIM1, SLC16A1-AS1, SLC25A27, SLC38A11, SLC38A2, SLC38A4, SMAD6, SNED1, SNHG22, SNHG26, SOX13, SSC5D, STAG3L5P,
STAG3L5P-PVRIG2P-PILRB, STRA6, SVEP1, TAB3, TBCK, TCF7L2, TEPSIN, TET2, TINAGL1, TMEM198B, TMEM91, TRIO, TRMT13, TRO, TSPYL2, ULK2, VAMP1, WNK4, WTAPP1, ZDHHC17, ZNF529-AS1, ZNF608, ZNF692, ZNF767P, ZNF783,
ZNF804A
